Organism: Mus musculus
Source: Enrichr library RNAseq Automatic GEO Signatures Mouse
Set type: genes differentially expressed between conditions of a GEO RNA-seq study

Up-regulated or higher (250):
Spcs1, Tubb2a, Dok5, Zhx1, Scg3, Smim15, Nkain2, Tspan7, Gpc4, Map6, Acp1, Klhdc7a, Sulf2, Dpysl3, Ero1a, Kcnj16, Etfrf1, Ctnnd2, Atp1a2, Nwd1, Ostf1, Mindy2, Coq10b, Rcan1, Slc20a2,
Gja1, Cd93, Gmpr, Grm5, Gpc6, Cyp4f14, Egfr, Cacna2d3, Cldn12, Fndc3c1, Msn, Mex3c, Rcan3, Plcd4, Mt2, Sema6d, Ap2m1, Ca2, Nbn, Aen, Gabrb3, Ildr2, Cav2, Dhrs1, Ankib1,
Ifitm3, Ogfrl1, Dtna, Lin7a, Net1, Srl, Cdkn1a, Sgcb, Vim, Crim1, Cntf, Fam199x, Hdhd2, Hepacam, Lypla1, Ak4, Prune2, Ednrb, Robo2, Gstm1, Stard3nl, Exoc4, Galnt4, Mgat5, Sdc2,
Chrdl1, Glrx3, Col4a6, Mlc1, Syap1, Rtn1, Cd200, Mapk8ip1, Cinp, Hopx, Timm29, Fras1, Tceal9, Sel1l3, Lamp2, Tapt1, Agpat3, Tars3, Lxn, Sfxn5, Gdf11, Vamp3, Rhoa, Lpo, Scarb2,
Wwtr1, Slc16a1, Elovl5, Itgav, Sbds, Pcdhga8, Sparcl1, Tmem43, Bcar3, Cacng5, Nudt4, Saraf, Pfkp, Dennd10, Ppp2r2c, Adam10, Ssr3, Akt3, Abcd3, Sema6a, Rhou, Dynlt3, Cs, Tmem9b, S1pr1,
Tmem47, Slc4a4, Akr1c14, Reep1, Mpp1, Capn2, Ank2, Slc6a11, Igfbp5, Cav1, Ptn, Slc24a4, Ctsb, Map1a, Gpm6b, Bche, Ogdhl, Rps6ka4, Chl1, Gzf1, Slc39a12, 4833439L19Rik, Adamtsl1, Adora1, Ywhae,
Nid2, Scd2, Maoa, Spta1, Cd59a, Kcnj9, Ccnd1, Lrig1, Bmerb1, Glycam1, Slc1a2, Ywhaz, Nell2, Kif3b, Dync1i2, S100a4, Ccdc190, Tmem65, Gnai2, Ccdc80, Osbpl1a, Degs1, Cst3, Adamts16, Psmd5,
Paip2b, Gria1, Ipo7, Lrrc8a, Shisa9, Rab10, Myh8, Ndfip2, Chst2, Oat, Lrp11, Rab6a, Golga7, Ddah1, Ccn2, Lpgat1, Agpat5, Phgdh, Ccng1, Tmem8b, Cap2, Trib2, Prdx6, Gfap, Phlda3,
Ctsd, Scp2, Gnas, Lamp1, Ccdc127, Eda2r, Pals2, Gabrg1, Clic4, Rgs4, Fndc1, Pfkfb3, P3h2, Rdh10, Wnt7b, Hspb8, Nrcam, Atp1b2, Nkd2, Marchf5, Serpinh1, Fam171b, Scrn1, Dynlt1b, Pex5l,
Nfe2l2, Tjp1, Dner, Rgs6, Hycc1, Galnt17, Polr2m, Ephx1, Desi1, Adam15, Timm8a1, Glipr2, Pth2r, Sec61a1, Rasl11a, Lhx2, Elobl, Sf3a1, Cdh2, Septin2, Magt1, Tab2, Necap2, Gbx2, Sptssa

Down-regulated or lower (250):
Arhgef10l, AC149090.1, Mycl, Itgb4, Ccnd3, Pcdh10, H2-K1, Amotl2, Plcb3, Col8a2, Nkain4, Cirbp, Phldb1, Igsf3, Chd7, Atcay, Pdia4, Bcas1, Fmo1, Ptms, Elavl3, Ina, Tns1, Fscn1, Nfkb1,
Tnr, Prkcq, Serpina3n, Ugt8a, Chn2, Lbp, Sfrp1, Tmem132d, Cyfip2, Pdia6, S100b, Lima1, Rasgrp1, Casq1, Zfp827, Dll3, Rcc2, Tspan18, Tns3, Ppfibp1, Tub, Ptma, Pde9a, Heg1, Myh10,
Megf6, Mical3, Asap1, Rnf144a, Skil, Pcdh1, Prelp, Inava, Mmp14, Man1c1, Mcam, Myrf, Sdk2, Atp9a, Sgk1, Bdh1, Sox10, Tead2, Zcchc14, Igf2, Camsap2, Zkscan1, Gas1, Myof, Foxg1,
Pcdh17, Lgi3, Rnf213, Crb2, Chd3, Sez6l, Kif19a, Plxnb3, Cd82, Zeb2, Tmem278, Tet3, Epb41l3, N4bp2, Tmcc2, Pim3, Zfp488, Fchsd2, Rnd2, Cdk2ap1, Cldn19, Dock9, Nrarp, Vit, AIM1,
Ctdsp1, Hnrnph1, Kcnt1, Pdgfrb, Arpc1b, Sox8, Tcf4, Hdac2, Bcl7a, Purb, Itih5, Pde1b, Ccdc3, Lrp4, Brwd1, Rab11fip4, Ncor2, Col16a1, Ran, Col11a1, Brinp1, Tcf7l2, Tagln, Acly, Zbtb20,
Pcdh15, Tacc1, Uchl1, Tgm2, Acap3, Ltbp3, Card10, Mbp, 2810459M11Rik, Rusc2, Jmjd1c, Pld2, Gpr37l1, Agrn, Sorl1, Acta2, Arhgap35, Aplp1, Ppp1r16b, Acss1, Eeig1, Plppr1, Pdgfb, Elovl7, Zfp462,
Gal3st1, Basp1, Kdr, Parvb, Rnf122, Pla2g7, Armcx4, Cdk19, Dlgap1, Pald1, Dnm3, Amd1, Hspg2, Tspan14, Arhgef2, Shank2, Lpcat1, Rgs3, Nol4l, Chrna4, Efhd2, Hyou1, Mtus1, Itga7, Nid1,
Ubfd1, Enpp2, Rab11fip1, Kif26b, Zdhhc2, Grb10, Tmeff1, Nfasc, Slc7a2, Tulp4, Rasgef1c, Kif21b, Efs, Rassf2, Grik3, Agap1, Pskh1, Rap1gap, Pde4d, Stom, Sema5b, Igfbp4, Plppr5, Abtb2, Enpp6,
Usp20, Dpyd, Clmn, Apc2, Sh3d19, Amot, Tubb4a, D430019H16Rik, Tmem51, Pde5a, Cfap100, Slc1a1, Mag, Col4a1, Olfml2a, Celsr1, Notch3, Synpo, Moxd1, Sparc, C3, Thsd7a, Syne1, Ncan, Shisal1,
Nav1, Kmt2e, Sptbn2, Gpr17, Matn4, Vcam1, Myt1, Cldn11, Rcor2, Epb41, Sema4d, Timp3, Lama5, Dusp26, Csmd1, Dscam, Plp1, Fnbp1l, Ugdh, Dll1, Scara5, Frmd5, Dnah9, Olig2, Lrrn1

Gene set: Comprehensive Opc Nsc Lnc-Opc GSE74647 1
Study: GSE74647
